K562 BUSULFAN 1ΜM 24H
Homo sapiens, Enrichr library Sciplex Drug Perturbation Signatures 2025

Set type: genes differentially expressed after treatment with a drug or compound
Resource: https://jaspar.elixir.no/

Up-regulated or higher (498):
KDELR1, ZMYM4, ACIN1, CGGBP1, SAMTOR, TMEM165, DENND1B, ERBIN, FTL, CARS2, SSBP4, PPIP5K2, FBXL17, PSMB2, WDR26, ATP5F1B, ACAP2, FOXP1, PTPRJ, RPN1, TRIM28, ZC4H2, ZNF407, VIM, TPX2,
CELF1, GOLIM4, CYREN, SLC9D1, UBC, IGF2BP1, GSPT1, CAPZA1, FAM13B, ZNF592, PIP5K1A, ZNF638, SLC5A3, EPS15, HSPA5, HM13, PAK1IP1, FANCA, GRB10, RPL10A, LRBA, MCM7, TOX4, UBR4, SPIRE1,
TMEM230, MSI2, RIOK3, ACVR1, NMT1, OTUD4, COLGALT1, TPM3, MYO9B, LMTK2, MTPN, QRICH1, YWHAZ, SYNCRIP, RNGTT, ZNF518A, HNRNPM, UBXN4, PDS5A, AHCTF1, HPS4, SEC24C, SNRPB, XRCC2, RAP1A,
TWSG1, INO80, ODR4, GTF2I, GRB2, TUG1, RPL4, TTC1, KIF13A, NDUFA10, CCDC32, SLC44A5, PTPN7, MAPK14, NEU3, ASH2L, PRKCB, ZFAND3, SDF2L1, SOS2, SETX, SETD1A, SLC7A6, DCAF10, DHCR7,
CRPPA, GSTO1, ZNF37A, ZFP36L2, RHAG, PABPC1, IGF2R, CTNNA1, TNPO2, KCNMB3, HSPD1, SUPT16H, IARS2, SNTB2, RPL18, SOS1, RILPL2, KIF2A, BLTP1, PKP4, TMEM117, ASCC1, RALGAPA2, AATF, DDX5,
ELP4, RPLP1, SPNS1, RAB11FIP1, LATS1, PRKACB, RPS8, ZNF496, PPIG, GSE1, SPAG9, HSP90B1, PTTG1IP, KDM3B, DICER1, ATP5F1A, ATP5MK, DYRK1A, TAGLN2, CTTN, WBP2, MOB3B, NCOR2, ATP1A4, BUD23,
AP2A1, EIF5B, SCAMP2, WWOX, RSF1, ZNF398, PI4KA, FARS2, NOL9, MKNK2, LDHA, DPP9, RPLP2, RPS21, SPTBN1, OSBPL9, TUBB, SQSTM1, AGO1, TP53BP2, GNAQ, SNRPD3, JMJD1C, VPS54, RAB10,
SLC35F2, GON4L, USP1, GTPBP4, RPS18, AKAP9, SERPINA2, DCTN4, HBG1, EZR, ITCH, EVI5, PSME3IP1, MBNL1, SAP130, TOP2B, YIF1B, LAMP1, SAMD8, EDEM3, BMAL2, DNAH14, RAB7A, DIS3L, TUBA1B,
DLK1, TRIM27, UBN2, SLC2A13, UBE4B, ZCCHC7, USP54, UTP4, ARID1B, STAU1, ITGA5, WASF2, DOCK11, DIS3, CMSS1, IBTK, RPL35A, ARHGAP6, ADGRB3, PLIN3, DNHD1, CUX1, PTOV1, KMT2D, WDR4,
POLR2D, NSD3, EPC1, ITSN1, PRRC2A, MAP4K3, SLC35E1, SET, COL6A5, PRPF8, CHD8, AEBP2, AK1, GATA2, KCMF1, SLC25A13, TUT4, RSBN1L, TMEM41B, TECPR2, CYRIB, EXOC6, NR6A1, PTP4A2, BBLN,
EYA3, WDR33, PRKCI, TMEM108, FBXO9, COX4I1, CDC42SE2, NUP35, CUL4A, COX8A, UIMC1, HIC2, EIF4G3, CLIC1, KPNB1, PDIA6, TCF7L2, GPR107, MLH1, FAM222B, DDI2, TCF12, SKIC3, RPL23, RNASE1,
TMEM41A, CDT1, HIVEP1, CHD1, NLK, PGPEP1, TRIM33, SEC31A, CLSTN1, SMC4, CACUL1, NF1, UGGT1, P3H1, UBB, ZC3H13, PHIP, CALR, STEAP1B, CHML, NECTIN2, RBM41, SRPK2, HSPA4, ARHGAP4,
SRPK1, FRYL, UBQLN1, CTCF, HLCS, CMC2, ASCC3, NCOA6, HNRNPA3, SERP1, XKR3, STXBP5, RFC3, SKA2, BMP2K, OLA1, RPL31, RPS2, PTBP1, STON2, SSBP3, USP8, RACK1, STX6, SLC25A42,
DYNLL1, SEPTIN6, SOCS4, SRBD1, UNK, UQCRH, BRCA1, BSG, EPRS1, GAB2, SON, MTDH, HSP90AA1, PNISR, TXNIP, ACSL4, TRIM14, H3-3B, GPC5, LRIF1, COPA, MARCHF7, SAMD4B, ACTR3, MICALL2,
BCLAF1, CCDC47, EEF2, HMGN1, ACLY, SLC39A11, BDP1, MBD5, TTC27, SMG1, CAB39, OSBPL8, FTH1, ATP9B, MCAM, MIB1, PDZD8, ESYT1, CPPED1, KHSRP, PRAME, KLHL20, ROCK2, HLA-E, SINHCAF,
PPP1CC, ABHD18, PIGU, TRIM65, PDLIM5, ARHGEF2, PAXBP1, MYH10, SPRED2, TARS1, TMEM192, GIGYF2, SAP30BP, NFATC3, ABCA3, SERPINB9, RAB31, SORT1, UBE2H, KRT18, ERCC3, KIAA1958, IMMP1L, GPATCH8, DHX15,
ZZZ3, RLF, CMIP, CNTNAP2, SLC38A5, SARAF, LAPTM5, PPP1R9B, P2RX1, NCOR1, RPL3, PLAGL2, IL27RA, TIMP1, RPS6KC1, RHOG, NAF1, PHF20L1, HEXA, ENO1, ZUP1, ZMYM2, DNAJB6, ACADM, HLTF,
XPR1, GPAT4, RPL14, DNAJC10, LONP1, PDIA4, GABPB1, ZNF777, CLCN3, MCM3AP, CALU, HNRNPA2B1, ACOD1, LAPTM4B, KCTD20, ZDHHC3, IQGAP2, SORBS1, TPST2, CDK13, ST3GAL2, BST2, PRKDC, CAP1, CMPK1,
SERTAD2, RAD51B, STK24, LRP5, KDM6A, SETD5, NIBAN2, MTG2, APLP2, ARID2, ATP6V1E1, RPS5, ZFR, TGFB1, MARK2, BRD2, LMAN1, NUP214, IL13RA1, RBM6, SBNO1, DCAF7, PRRC2C, LNPEP, DENND4C,
ATP11C, ARPC2, KTN1, GALNT2, TAPT1, MACROD1, CAMKK2, TLK1, TTC28, REV1, PLSCR1, RBM25, TBL1XR1, NDUFB9, PLD3, ASXL1, DNM1L, ARL8B, PRKAR2B, CNOT6L, SPIDR, SNRPC, CDR2

Down-regulated or lower (499):
VAC14, KMT2E, DOCK2, PIF1, FANCD2, DHRS7B, PACSIN2, MYO9A, TNKS, PDE4D, RANBP10, CFAP20DC, SYNJ2, TOP2A, STRN3, SLC25A21, PTPN12, UCHL5, RPL28, NBAS, FAM241A, TXLNA, SRGN, ESRRB, UBE2G2,
CLIP1, ZNF611, METAP2, VCL, APOC1, HBG2, INIP, OIP5, GANAB, TUSC3, ABCA7, SUCO, HELZ, NLRP1, VAPA, SPRED1, RAD23A, ENKUR, ATP2B4, MTCL1, UBR1, ZNF215, ARHGEF12, RIPOR3, RNF168,
NT5DC1, FASN, PRKCA, PRELID2, DCHS2, AHCYL2, GMPR, MAP4, MEIS2, NDC80, PARVB, ARHGAP11B, ARF4, USP6NL, DPM1, H2AC6, NPRL3, ZNF121, NUP160, CHCHD3, ATAD3A, CHD4, PCNX4, BABAM2, BLM,
PPP2R5E, HBA2, ZNF280D, FAM168B, LETMD1, TRPM7, PICALM, RPAP2, MSMO1, TUBB6, PSME4, RFWD3, SLC16A1, ELAVL1, WWC2, EGFL7, KCNQ5, SIL1, TMEM131L, FAF1, CABIN1, UBE2D2, CHCHD2, BBX, PLEKHA5,
STIL, SLC25A37, FDPS, GFOD2, RNF115, NUFIP2, ZC3H3, PHF19, PTK2, HADHB, KLHL22, AK2, PHACTR4, KNL1, MRE11, OGDH, MAPK6, WRN, E2F3, MKLN1, FBXL13, PPP1R21, DNAJC7, PHGDH, FAM3C,
KAT6A, MAN1A2, CCDC18, ASH1L, IQGAP1, CEP152, RASSF3, WSB1, PCDH9, VEGFA, ITFG2, SEMA3C, FYCO1, PAICS, SACK1A, GAPDH, SAMSN1, ZMYND8, LYRM4, RHEB, ARL15, HDAC8, XRCC6, BUB1, KCNK5,
ASPM, VRK2, MARCHF3, FBXO42, MAML2, CNOT10, PHKB, ATXN7L1, PAFAH1B1, RBM12B, SZRD1, ARHGAP21, CMTM4, TSLIG1, ANKRD13C, UBE3D, RORA, POLH, GBE1, MAST2, HPRT1, CLIC4, MKI67, DNASE2, ST8SIA6,
SCAND3, VMP1, AURKA, FAM13A, SPTLC2, KIF11, ZNF652, MZF1, PPM1E, FBXL20, SERINC1, CRKL, SLC38A1, ARHGEF11, RNASET2, CPED1, RCC1L, ITFG1, TBCE, NDC1, MBD4, USP32, TRIM4, SFXN1, QRSL1,
MSH3, SLC1A5, URB1, BMPR2, ADGRE5, BRIP1, TYK2, PSMD2, TMEM164, TRIM37, FRRS1, MBNL2, UGGT2, PPP2R2D, RAD9A, GATD1, BACH2, FNDC3B, CARD11, GNGT1, PGK1, RARS1, ABHD3, FTO, NFIA,
CEP135, SLC6A6, CEP295, RSL24D1, SMARCA4, VPS13B, PSMA4, ALS2, TENT2, RPS6KA3, TPCN1, CLASRP, FN1, LDLR, SEC24D, ASPH, PHF14, FHIT, ALDH1A2, GTF2E2, CASS4, AOPEP, RPL12, STRBP, SLF2,
GDA, ANO10, RPS12, ADNP, TNRC18, ENOSF1, POLA1, P4HA1, GLUL, DLGAP4, CPEB1, ANP32B, DTNBP1, UBL4A, PDE3B, ZBTB20, MYO18B, MON2, PI4KB, TYW1, FLNA, AARS1, MAPKAP1, KMT2C, KMT2A,
UBR3, TCERG1, CFH, KHDRBS1, CENPP, TRAPPC8, CCNY, RPAP1, NUSAP1, LMBR1, GNB2, RMND1, HYOU1, SCARB1, UGDH, FAM120B, EHBP1, TMX3, CERS6, PTPN11, TTF2, CKAP5, SCAF11, RBM5, B3GALNT2,
NAPEPLD, NR2C2, NCAPD3, TGOLN2, MADD, THADA, MFN2, ADAM10, DESI2, CATSPER2, AVL9, GCLM, EXOC4, TASOR2, CDK19, CPSF2, RHOA, MNAT1, CR1L, ST3GAL3, PRKCSH, TMOD3, CEP192, FASTKD1, BZW2,
RICTOR, CLASP1, DLGAP3, FAM168A, NSD1, SMC1A, APTX, USP49, PRDX1, CHCHD6, CSNK2A2, PARD3, DPY19L4, RFC2, RAD21, TMEM59, GOT2, RHD, CDC27, SHLD1, PTK2B, HIF1A, OCIAD1, HPCAL1, GPHN,
PCM1, CBFA2T2, SH2B3, HBE1, DAPK1, RUNX1, DMWD, TNFAIP8, ACTN4, PKN2, MARK3, IWS1, HNRNPU, GALM, RAD23B, EPHB6, VDAC2, MTHFD1L, RTN4, YY1AP1, PKIB, KAT2B, OTUD5, MFHAS1, GEMIN5,
LUZP1, SLC25A16, ESYT2, SLC35E2B, NSMCE2, SMYD3, ZNF318, SBF2, PTH2R, TPR, TUFM, R3HDM2, ITGB3BP, PPME1, PDCD10, CD44, DNAJC6, SFXN5, TET3, AKIRIN1, FKBP15, IPO5, MICAL3, AFF1, STAG2,
FANCM, SLC9A1, HECTD4, CCDC91, TRIM24, MRPS25, RSRC1, RNF138, WDR82, CELF2, SIPA1L3, TMEM245, ARL6IP6, PPP6R2, MTCL2, MCU, MYB, ATG7, WDR59, OPA3, WARS1, CREB5, COP1, ELOVL6, CCDC14,
ZNF804A, MAGT1, EIF1, RALGAPA1, EXT1, RBM15, ZYX, FBL, CRLF3, DYNC1H1, LRSAM1, MAVS, HERC4, TESC, UBTF, SLC3A2, FOXK2, TRIP12, PIK3CB, ATAD1, GAPVD1, BPTF, MAGI3, YEATS2, SFSWAP,
ABCF1, SERPINB6, SLC6A4, ZEB2, SIK3, SDF2, RNF217, MLEC, SPTB, DCTN2, MCPH1, MRPL13, ARHGAP12, CNKSR3, PITPNA, RETREG3, SLC25A33, HUWE1, KNTC1, PHF21A, UBAP2, PARPBP, KPNA6, GATAD2B, ELOF1,
ATXN2, FDFT1, EPM2AIP1, KIDINS220, ADGRV1, NSRP1, CENPE, KDM4B, LTBP1, MAML1, DCAF6, AGL, KIAA0586, SLMAP, SLC7A11, ZC3HC1, NCR3LG1, TAOK3, RMND5B, CPQ, KRT8, ZNF654, UBE2O, SIRAL2
